# Aminoglutethimide

Organism: Homo sapiens
Source: Enrichr library LINCS L1000 Chem Pert Consensus Sigs
Set type: genes differentially expressed after treatment with a drug or compound
Resource: https://maayanlab.cloud/sigcom-lincs/#/Download

Up-regulated or higher (247):
DCAF10, ZFP36L1, PCLAF, PTPRN2, MCM2, SPOCK1, ESF1, DKK3, ACSL1, CPE, GOLM1, LRIG1, DPYSL3, ZWINT, NEFH, XRCC5, TPD52, PMP2, TIMELESS, NKX2-2, F2RL1, EIF4G1, RBM26, NLRP2, PUF60,
PANK2, ANOS1, CCNB1, JCHAIN, SMAD1, ALDH5A1, MELK, PLEK2, SYBU, SORL1, CACYBP, SIM2, NVL, LAPTM5, NOP56, SCUBE2, PIK3C2B, CSPG5, FOXF1, ZNF532, GINS2, HNRNPA2B1, FGA, ATAD2, TACC3,
THOC2, TCN1, ADAR, PAK1, PTP4A3, TRIB3, SCNN1A, DEGS1, SORD, CHST15, MCM6, IFIT1, TERF2, A2M, RAB13, HOOK1, GINS1, NR2F6, MAGEA6, TLE1, CSNK2A1, SPON2, RFC5, RNF38, ABHD3,
CD93, TMEM164, SYNM, HELLS, TUBG1, TPX2, TYRP1, G0S2, RRM2, TYMS, COL5A1, TOP2A, IGHMBP2, CCNF, LMNB1, DNAJA1, ADO, ALOX5, TFF3, PFKFB3, SNX10, VWF, LAMC2, SLCO4A1, LRP4,
CBX1, GPRC5B, MXRA5, COL5A2, HMGCS2, CDS2, PTHLH, KIF16B, PLCB4, GPSM2, ANXA3, LSM5, SLPI, SHTN1, PAFAH1B1, MMP2, HEY1, MAF, INAVA, AEBP1, AMMECR1, BRCA1, RASSF2, ATP7A, ANO1,
SCGB1D2, GPD1L, SELENOP, ZNF160, CENPU, CADM1, CASP2, PPP3CA, LUM, PTCH1, TPBG, GBP1, IFI44L, UCP2, SCGB2A2, HMGB1, PRR15L, GTSE1, NFIB, AGPAT5, KDM5D, RBBP8, MKI67, E2F3, TUBA4A,
PDIA4, FOXM1, RAD51AP1, CPS1, GTF2I, THY1, COL15A1, GPM6B, ITPRID2, KIF14, EREG, CARD10, ARPP19, FBXW12, OAS3, SLC26A2, CHN1, LAMB1, CENPE, IGF2BP3, PRR11, TNFAIP6, EIF1AY, PIGB, DTL,
CLC, PIP, ZNF721, BTG2, HNRNPD, TCF3, NTRK2, MLLT11, HAUS2, IFIT3, PTPRZ1, PCNA, CA2, DTX4, F2R, MCM4, SLCO1B3, KLF5, SFPQ, FTO, HHEX, LIMK2, TCF4, HEY2, TRIM9,
RBM34, RRM1, FANCG, PBX1, NCAPD3, CDC25B, BTBD3, MAGEA3, CDC7, PTPRA, FCGR3B, FKBP4, KRT17, CDC20, CHD7, ZW10, LGALS3BP, CELSR1, LEF1, UPK1B, HIP1, VAMP1, HAL, CDCA4, FERMT1,
CPB1, FOCAD, ATP8B1, NBPF10, SIRT3, PRKDC, MARCKSL1, GRB14, EGR2, MATN2, MX1, SCRIB, ENOPH1, MECOM, FEN1, F3, EEF1A2, SOBP, KIF18B, ATP1A2, LPL, RPS4Y1

Down-regulated or lower (239):
ACAP1, ACE2, ACOX2, ACSS3, ADAMTS1, ADAMTS5, ADH1B, AIP, ALDH1A1, ALDH1A2, ALDH2, AMIGO2, AMOTL2, ANGPT1, ANXA1, ANXA2, AOC1, AOX1, ARID5B, ARL8B, ARMCX1, ASNS, ASS1, ATP6V1G1, BAMBI,
BBOX1, BDKRB1, BEX4, BMP4, CAPG, CAPN6, CAPNS1, CAST, CCDC85B, CCN5, CCNG2, CD1E, CD2, CD3D, CD3E, CD48, CD59, CD7, CD8A, CDC42EP3, CDKN1A, CEBPB, CEBPG, CEMIP, CETN2,
CHAC1, CHMP6, CHRDL1, CHST2, CIAO2B, CITED2, CLEC3B, CLU, CNN1, CORO1A, COX6A1, COX7A2L, CPM, CPVL, CRYL1, CST3, CUTA, CXCL12, CXCL13, CYB5A, CYCS, DCXR, DDIT3, DHRS2, DHRS7,
DKK1, DLK1, DNAJB1, DNAJB9, DPYD, DRC9, DUSP2, DUSP5, E2F2, EDEM1, EFEMP1, EFNB2, ELOVL4, EMP1, EMX2, ENPP1, ERCC1, FAM117A, FST, FXYD2, GABRP, GADD45A, GALC, GAPDH, GAS6,
GATA6, GNA14, GUK1, GYPC, HACD1, HAS1, HDAC9, HERPUD1, HIGD2A, HLA-DQA1, HMGCR, HMGCS1, HMOX1, HSD17B6, HSPA8, HSPB1, HTR2B, ID4, IER5, IFT20, ITK, JAM3, KLF2, KLF4, KYNU,
LCK, LCN2, LGALS2, LGALS3, LPAR6, LPIN1, LSS, LTA4H, LY86, MAFF, MAGEH1, MAL, MAN1A1, MCOLN1, MDFIC, MFAP5, MGST3, MLF1, MPV17, MS4A6A, MSMO1, MYCN, NAGK, NDUFB5, NEU1,
NGF, NME4, NOP53, NPC2, NT5E, NUDT11, NUPR1, OAT, ODAM, OSR2, P3H2, PAGE4, PARL, PDGFRA, PEG10, PEG3, PFDN5, PGAM1, PHF1, PIEZO1, PLBD1, PLEKHO1, PLPP3, PNRC1, POLR1D,
POLR2I, PPP1R15A, PPP1R3C, PRMT1, PROM1, PSAP, PTGER2, PTX3, RABAC1, RARRES1, RASGRP1, RELB, RGS4, RHCG, RHOBTB1, RIPOR2, RND3, RNH1, RPL39L, RRAS, S100A10, S100A7, S100A8, S100A9, SCN3A,
SF3B5, SLC1A1, SLC4A4, SLC5A6, SLC6A14, SMPDL3A, SMURF2, SNCA, SORBS2, SPART, SQLE, STUB1, TBCB, TCEAL2, TCEAL9, TEX10, TFPI, TFPI2, THBS1, TMEM14B, TMEM43, TMEM47, TNFAIP2, TNFAIP3, TNFRSF11B,
TNFRSF12A, TPPP3, TRAPPC3, TRPV2, TSPAN4, TSPO, TSPOAP1, TUBB2A, UCHL1, UPP1, YPEL5, ZDHHC11, ZNF91, ZSCAN18
